Pitavastatin (Calcium)_MIA PaCa-2
Homo sapiens, Harmonizome dataset Tahoe Therapeutics Tahoe 100M Perturbation Atlas

Pitavastatin (Calcium) perturbation in MIA PaCa-2 cell line (Tahoe Therapeutics)

Set type: drug perturbation
Association: gene-drug perturbation associations by differential expression of gene following drug perturbation
Measurement: gene expression by RNA-seq

Increased expression (100):
DST SPAG9 TP63 HSPA5 ANXA1 WARS1 EZR SOD2 DSCAM EGFR RHOA KDM3A ABTB2 ABI1 KMT2C COL5A2 LYST ZFAND3 NCKAP1 AHNAK2 TSC22D2 DYRK1A KCNMA1 TRIO MB21D2
HOOK2 RAB1A ETNK1 NEK7 IBTK YWHAQ SMG1 HNRNPH1 ERO1A DENND5A USP9X STRN3 EEF1A1 MAST2 WAC CLIP1 RAB18 MARCHF6 TBL1X RTN4 MRTFA WTAP PTPRJ KCMF1 MYH9
KLC1 ANKRD10 UBR5 HIF1A CAMTA1 CFB FBXO42 GSN CTNND1 YWHAG KIF5B UBR4 FXR1 DUSP16 ADAM9 UBE2H RAB10 ARRDC3 HSPA8 CUL3 SUCO ZNF451 TFG FSD1L NUP58
USP12 ANK2 UBR2 MYO6 GNGT1 HSP90AB1 RPL3 TENT2 SERINC1 OTUD7B OGA EIF2AK3 HNRNPH3 CRY1 JMJD1C RFFL ARGLU1 TAOK1 SPTAN1 ATF3 AHDC1 ECT2 HMGCR CSNK1A1 ANLN

Decreased expression (100):
VIM, GAPDH, MT2A, NFAT5, SRGAP1, IMMP2L, TM4SF1, DLG1, SERPINE1, TMSB10, CAPRIN2, SLC4A7, PTMA, CD44, HSP90AA1, RUNX1, HIVEP3, PDE10A, IL1RAPL1, FMNL2, SEMA3A, NPAS2, ZDHHC14, HSP90B1, POTEF,
WWTR1, BCAR3, TSC22D1, EHBP1, ACTG1, SMURF2, TXNRD1, EGR1, HMGA1, STAT1, DPYD, GCLM, GBE1, CADM2, RPS6, RPS8, PHLDA1, CFAP299, NT5E, CMIP, THSD4, FLNB, ASAP2, MT1E, AGAP1,
FTL, PYGL, ERRFI1, HLA-B, CDK6, IGF2BP3, RPL12, ANGPTL4, RASSF8, EIF2AK2, TXNIP, SDCCAG8, PABPC1, PRELID2, SPRY4, RACK1, RAI1, LDHA, MACF1, ARHGAP5, APP, PTPN12, LRRFIP1, UAP1, BPTF,
RPS19, RPL35A, RGS4, KMT2E, GPRC5A, ANTXR2, TNFRSF6B, SRGN, RERE, ZMYND8, VDAC1, P4HB, ADGRG6, RPL31, RNF213, RPS12, DPYSL2, RPL37A, PRG2, SIPA1L3, MT1X, NCEH1, RAB7A, DOCK11, LOXL2
